ML-258
Homo sapiens, Harmonizome dataset LINCS L1000 CMAP Chemical Perturbation Consensus Signatures

Set type: small molecule perturbation
Association: gene-small molecule associations by differential expression of gene following small molecule perturbation
Measurement: gene expression by L1000 assay

Increased expression (2):
- E2F2 (E2F transcription factor 2)
- TUBB6 (tubulin beta 6 class V)
